Gene list: GSE254649_2_v_0_cstf2_human
Species: Homo sapiens
Database: Harmonizome dataset RummaGEO Gene Perturbation Signatures
Description: huh7 control liver cell line hepatocellular carcinoma cells wt none vs huh7 cstf2 ko liver cell line hepatocellular carcinoma cells knockout none (RummaGEO, )
Study: GSE254649
Link: https://rummageo.com/term-search?q=GSE254649
Set type: gene perturbation
Association: gene-gene perturbation associations by differential expression of genes across RNA-seq samples from NCBI GEO
Measurement: gene expression by RNA-seq

Increased expression (109):
ABAT, ABCD3, ADIPOR2, AFAP1, ALG5, ANKH, ANKRD52, B4GALT5, BCL11B, BIN3, BTF3L4, BTNL9, C1orf115, CADM1, CBX1, CCDC43, CD46, CDCA7L, CENPL, CETN3, CHMP7, COG2, CPSF3, CTNNB1, DBN1,
DCAF11, DNAJA4, DNAJB9, DPY19L1, EFEMP1, ERLIN2, ESRRB, F3, FAM209B, FAM3C, FBH1, FKBP5, FXR1, FZD6, GANAB, GCA, GRAMD2A, GRB10, HABP4, HCCS, HNRNPM, HNRNPUL2, IER3IP1, IL1R1, INTS3,
KIAA1191, KPNB1, LGI2, LONP1, LONRF1, LSM14A, MAP2K5, MAP7D2, MBTPS2, METTL9, MMP23B, MRAS, MRPL33, MTTP, NCS1, NUBPL, OR7D4, P2RY4, PAIP2B, PANK1, PDE3B, PGAP6, PHF14, PLEKHB2, PLXND1,
POFUT3, POLR3G, PRDM14, PRKD2, RAB11FIP3, RAB5A, RBL1, RCC1, RORC, RPUSD4, SCNN1D, SEPTIN2, SEPTIN9, SGMS1, SLC22A3, SND1, SOX12, SPTBN2, SRXN1, STK39, TARDBP, TCEAL2, TMTC3, TMX3, TOMM20,
TOP2B, TSPAN9, TSPYL1, TVP23B, WDPCP, WEE1, YWHAB, ZCCHC3, ZMYM3

Decreased expression (117):
ABCC2, ACTR1A, AGFG2, AJUBA, ANAPC4, ANKRD1, ARG2, ARMC6, ATG12, BCL2L1, BICDL2, C3, C4orf54, CBLL1, CCDC91, CCNB3, CCNC, CDK11A, CDK11B, CHERP, CIZ1, CLDN1, COPS7B, COQ8A, CRB2,
CRLF3, CSNK1G3, CSTF2, CT83, DENND1A, DHCR7, DKK1, DNTTIP2, DPEP3, ELOVL2, ENTPD3, ETS2, FLII, GAS2L1, GPRC5D, GRSF1, H2AC6, HECTD3, HMGN5, HMOX1, HYOU1, IL18, IL1RAP, IMPA2, IMPDH1,
ISY1-RAB43, JMJD6, KANSL3, KIF5A, LBR, LMF2, M6PR, MAPKBP1, MAST2, MDM2, MED28, MPZL3, NDRG1, NFATC3, NRAS, NXPE3, OSR1, PA2G4, PAQR4, PARL, PCBD1, PDCL, PI4KB, PIP4K2C, PLA2G2D,
PPT2, PREB, PSMD2, RAP2A, RFC3, RFFL, RNF11, RNF20, SCT, SEC14L1, SEC61A1, SLC31A1, SLC7A7, SMG5, SOBP, ST6GAL1, STAU1, STK17A, SYBU, TAB1, TARBP2, TCOF1, TFE3, THOC2, TIGAR,
TMEM101, TMEM183A, TMEM192, TNFRSF21, TNIP3, TPD52, TPM3, TTC39C, UBE2I, UBE2R2, VAC14, VCP, WDFY1, WDR55, YTHDF1, ZBTB7B, ZHX1
